Organism: Mus musculus
Source: Enrichr library RNAseq Automatic GEO Signatures Mouse
Set type: genes differentially expressed between conditions of a GEO RNA-seq study

Up-regulated or higher (249):
1700020L24Rik 2210409E12Rik Aard Adprh Adrb3 Ahsa2 Akirin2 Alms1-ps2 Alyreffm3 Amn Anapc13 Ap2s1 Arl6ip5 Atp6-ps Atp6v1f Atp6v1g1 Avpi1 B4galt4 BB287469 Bbc3 Bbln Bik Bin1 Ca2 Cacng7
Camk2a Ccdc12 Ccnd3 Cdk2ap2 Ceacam1 Cfap298 Chchd2 Cisd3 Ckb Cks2 Cltb Cmtm7 Cntfr Cotl1 Cox14 Cox17 Cox6a1 Cox8a Cpne1 Cpne2 Crip2 Cryab Cst3 Ctf2 Ctsl
Ctsz Cubn Cwc15 D8Ertd738e Dab2 Ddit4l Def6 Dkk1 Dnai1 Dnajb6-ps Dok2 Efhc2 Efna3 Eif1ad15 Eif4ebp3 Elf3 Emc6 Eras Erdr1x Erhrt-ps Esam Ethe1 Eva1a Fam89a Fbp2
Fcgbpl1 Fgf10 Fgf3 Fgfbp3 Foxj1 Fyb1 Gabarapl2 Gata6 Gjb3 Gjb5 Gm10182 Gm10273 Gm14176 Gm14434 GM20388 Gm20656 Gm38317 Gm42420 Gm4459 Gm6311 Gm7206 Gm8355 Gng5 Gpat3 Gskip
H2ac20 H2ac22 H2bc11 H2bc3 H3c2 H4c2 H4c8 Habp2 Hacd2 Hagh Hand1 Hba-a1 Higd2a Hmgn2 Hmgn2-ps Hnf1b Hoxa7 Hoxd9 Hsbp1 Hspb1 Ifitm5 Igf2 Igfbp7 Ino80c Insyn1
Irx2 Jam2 Kctd1 Kifc3 Lcat Lgals1 Lgals2 Lgals4 Lims2 Lmo4 Lxn Magea9 Mapkapk5 Marchf5 Marcksl1 Mcrip2 Med21 Med29 Mon1a Mras Mrpl27 Mrpl54 Mrpl57 Mrps14 Mrps21
Mrps28 Msx2 Mt2 Mylpf Ncbp2as2 Ndufa12-ps Ndufa13 Ndufb10 Ndufb7 Ndufs7 Necab2 Nherf4 Nicol1 Nkx2-9 Nkx6-2 Nostrin Nup62cl Obox4-ps28 Parvb Pdgfa Perp Phc2 Phlda3 Phpt1 Pierce1
Plaat3 Plac9 Pltp Pmaip1 Polr2f Pon2 Pop5 Ppp1r14b Prr7 Prtn3 Psmg4 Ptp4a3 Pycard Rabac1 Rala Rfx4 Rhox6 Rhox9 Rhpn1 Romo1 RP23-62O7.9 Rpgrip1 Rpl21-ps14 Rpl27-ps3 Rpl36
Rpl36-ps12 Rpl39l Rpsa-ps10 Rtkn Runx1 Scand1 Sdf2l1 Selenoh Selenok Selenow Septin5 Serpinh1 Sfmbt2 Sh3bgrl3 Smox Snapc3 Snrnp48 Snrpf Snx3 Sox7 Spink1 Spint2 Srgn Stmn2 Swi5
Tcea3 Tcf15 Tcf23 Tcstv2c Tcte2 Tdpoz8 Tesc Tfec Tgm2 Timm8b Tma7 Tmem126a Tmem39b Tnfrsf1a Trappc6a Trmt112 Tubb6 Txndc15 Ube2c Uqcc2 Vamp8 Wnt11 Wnt3 Zcrb1

Down-regulated or lower (250):
Akt3, Gm28455, Ryr3, Mlh3, Plxnd1, Rabgap1l, Fndc3c1, Atl3, Map7d3, Cdhr1, Ppp1r10, Slc12a2, Ap2m1-ps, 2700049A03Rik, Erap1, GM20425, Tango6, Nrp2, Zfp866, Txlnb, RP23-145I16.3, Slfn8, Maml2, Fads2, Diaph2,
Gm2223, Gm17771, Parp14, Rapgef5, Zbp1, Zfp986, Zyg11a, Pdpr, 5830417I10Rik, Snx29, Gm11841, Dnmt3a, Ppp6r3, Pcdhga1, Irgm1, Zfp747l1, Usp44, Gm14584, Kif13b, Zyg11b, Hydin, Pakap, Ptpn4, Gbp7, Glcci1,
Psmb8, Usp26, Zfp518a, Tmc3, Enpp2, Brme1, Slc23a2, Slc9a8, Rapgef6, Cdc50b, Mettl4, Zfp799, Aff4, Col1a2, Scd1, Ankrd49, Prkdc, Zfp386, Svil, Rhobtb3, Lemd1, Arhgap5, Esrp1, Zfp652, Zfp773,
Gm11839, Lpcat1, Vrtn, Atp10a, Dennd4a, H2-T10, Nup58, Isoc1, Rgs9bp, Dnmbp, Togaram1, Gm20431, Mdc1, Stc2, Arrdc3, Pgam1-ps2, Akap11, Zfp1005, Ulbp1, Blm, Fn1, Zfp955b, Srl, Foxr2, Thada,
Gm5884, Gm38393, Oasl2, Xpo4, Brca2, Tex14, Ubash3a, Smc1b, Bend2, Syne2, Zfp445, Kctd12, RP23-313J14.7, Dtx3l, Ammecr1, Arhgef28, Gm18609, Nxf3, Lyst, Pfkp, Adamts1, Zfp719, Pgm2, Ogdhl, Nlrp14,
Gm2026, Tgtp1, Otx2, Kif24, Lef1, Rnf213, C77370, Map1a, Atr, Topaz1, Atp7a, Alms1, Ino80, Irf1, Zfp945, Atad5, Nabp1, Eif4a-ps4, Tasor, BC005561, Tarbp1, Lima1, Ddx60, Gm10171, Grhl2,
Zfp991, Zfp941, Prdm1, Phka1, Slc20a1, Sox4, Spata13, Gm650, Pgk1, Herc3, Pramel3b, Ubtd2, Med14, Gbp4, Kif21a, Prkar2b, Itpr1, Lcor, Vcl, Cemip2, Apob, Atp11c, Gm15470, Ccnk, Gm45234,
Vps13b, Gm7367, Kif1a, Ascc3, Eif4ebp2, Cnot1, Gm3411, Arhgap28, Slc10a7, Gm20517, Fgf5, Ctdsp2-ps, Sec14l4, Ifit2, Epb41l5, Gm10259, Gbp3, Gm15784, Gm4202, Duxbl1, Gm10518, Catsperd, Gm12346, Fsip2l, Swap70,
Gm371, B4galnt3, A2m, Trim12c, Smt3h2-ps4, Cstf3, Cep85l, Clcn1, Sprtn, Cldn2, Cass4, Abca1, Slfn9, Herc6, Plxnb1, Dido1, Bcor, Zfp748, Gm17067, Gm15429, Rps6ka2, Slc16a3, Slc46a3, Ncapg2, Gbp2,
Raver2, Zfp229, Nab1, Gm8108, Flna, Taok2, Pde1b, Tex15, Atm, Csnk2a1-ps3, Idi1-ps1, Gm28036, Slc35f1, Zic5, Dmrtc1c2, Adap2, Sdr42e1, Dmrtc1c1, Lig3, Zfp781b, Ptges3-ps, Gcnt2, Brdt, Gbp2b, Garem1

Gene list: Engineering Histone-Recognition Revealing Chromosomal GSE57575 1
Study: GSE57575
